Set: BRD-K07708492
Species: Homo sapiens
Database: Harmonizome dataset LINCS L1000 CMAP Chemical Perturbation Consensus Signatures
Set type: small molecule perturbation
Association: gene-small molecule associations by differential expression of gene following small molecule perturbation
Measurement: gene expression by L1000 assay

Increased expression (3):
ABCC5, TUBB6, MAMLD1

Decreased expression (3):
DNM1L SNAP25 STAP2
